Gene list: SMO knockdown 96h MCF7
Species: Homo sapiens
Database: Enrichr library L1000 Kinase and GPCR Perturbations
Set type: genes differentially expressed after knockdown, knockout, mutation or overexpression of the named gene
Resource: https://clue.io/

Up-regulated or higher (300):
FAM120A, IRF8, AKIRIN2-AS1, TREM2, HAP1, FEZ2, RPS15A, ERICH1, PEX11A, TUB, ZNF589, ZNRF4, RNGTT, LOC220594, MINAR1, GSPT1, STRN4, LRCH1, GDF5, TPSG1, LOC100507164, RBM28, RBMX2, TBCCD1, SACK1E,
FGF20, IL11RA, BBOF1, WDR74, PPIP5K1, DDX17, KRTAP5-8, USE1, WDCP, CDH10, CBR1, CEP85, CTPS2, QTMAN, TTC4, CHST5, SAA4, CABP5, ABCG2, GRID2, PLEKHJ1, PDE7B, CAAP1, STEAP3, UNC5C,
SCARB1, RPGRIP1, TRIM9, FGF22, ARMH3, SCARA3, OR7C1, TRIM32, ADAMTS13, MTNR1A, TBCD, UCHL5, LARS2, FETUB, AP4S1, OR12D3, TRMT13, RANBP10, DPH5, ENTREP2, TNS1, COX16, RUSC2, SF3A1, CKB,
TTYH1, ZNF154, DRICH1, PEMT, MC2R, TMLHE, GPR4, RPS10, TAF13, BCLAF1, NCKIPSD, IFT56, RREB1, HNRNPM, FRS3, ZBTB25, APOE, CHEK2, C22orf31, HTR1A, SPATA6, GUCY1A2, SPATS2L, CRYZ, RPS18,
JAK3, DRD5, BTK, RTCA, ZKSCAN1, CLUH, DESI1, ZC4H2, AFG2B, CPSF1, NSUN5P1, APOO, RBM4, EPB41L1, PMVK, DNAI7, LHFPL2, SLTM, TRBC2, GABRB2, RPL32, MYCBP, TDRD1, ATP11A, NDST1,
OTUD7B, ACOT8, DHCR7, NUMB, ADAMTS12, CHPT1, ARFGAP3, NUDT7, AGRP, UBAP1, ERBB3, EPM2A, RAD9A, GCKR, HOXA2, DNAH9, SLC35F5, OGA, EXTL1, HAS2, PDIA2, NFKBIE, GJA8, ZPR1P1, CRHR2,
TBC1D19, ROR2, DIS3, AGBL2, MRNIP, RNF185, UQCC1, SRPX2, RAD17, ALDH8A1, PYROXD1, BNIP3, SPRY4, UBQLN3, HTR4, PRB1, TSPAN1, MS4A2, MFGE8, ADARB2, ACKR5, ALX4, RPL27, MON1B, PIGP,
IQCK, FASTKD4, CERK, RASL12, ALKBH1, PMP22, BIN3-IT1, SSX7, BMP8B, KAT2A, UNC119, C1orf105, HCG4B, TARS2, DTWD1, CLINT1, KIAA0753, PRKACA, NAA10, TTC1, ZNF839, KCNAB1, OR3A1, TUBGCP5, WNT2B,
PSMD5, EVI5, SPAG4, ADGRE1, PPP6R1, TEX28, RPL41, SRSF8, MAP1A, DDX56, SYT2, CPM, ALDH6A1, TUBA4B, CBX2, NRL, RPA4, NCOR2, EMC2, GPR12, PDHA1, ZNF696, HIGD2A, TRIM45, TRPM3,
IFNA10, KRT38, ALPG, RNASEH1, PRB4, DTX3, PTPN7, MICA, SATB1, EPS15L1, CFAP74, PIGO, TTLL7, SREK1, ABITRAM, KRT19P2, TMEM9B, IGLV6-57, RDH8, TBC1D12, DHX29, NR1H2, RPL7A, RHBDL1, WNT8B,
RPS19, ADISSP, TBCB, LRIT1, SLC25A37, UTP14A, C3orf36, FLNB, EPCIP, ZNF23, CCDC40, NSD1, FBXO24, CELSR1, CLXN, KLHL18, POLR1G, TMEM186, GTF2A1, NPY6RP, TAS2R16, ADSL, GTF3C4, CYCS, PRAMEF11,
DBP, EPN3, RSPH14, LPCAT3, MYL4, PPIP5K2, ST8SIA2, MYH6, APOL5, RARS1, APOBR, RPL23A, OR52A1, DZIP1, PRKAA2, HNRNPA0, HOXA3, PKD1L1-AS1, ARHGAP4, EPN2, TRMT1, P2RX2, KCNK15, SOX2, SHBG

Down-regulated or lower (300):
AAGAB, AARS1, ACTL6B, ADAM11, ADGRF1, AGAP2, AGFG2, AGL, AGTR1, AIP, AKAP5, AMACR, ANKRD2, ARPP19, ASIC3, ASIP, ATP5MC2, AVIL, BCL7B, BID, BMP7, BMPR1A, C2orf72, C3orf18, C3orf52,
CA5B, CACNB3, CAPN11, CARD10, CASP2, CAT, CBFA2T2, CBS, CC2D2B, CCDC198, CCDC90B, CCL17, CCL22, CCNE2, CCT8L2, CD2BP2, CD52, CD8B, CDC34, CDC42BPA, CDH20, CDIPT, CDK10, CDK13, CDK4,
CDKL2, CEACAM21, CHPF2, CHRNA4, CHRNE, CLSTN3, CNGB1, CPT1A, CRBN, CRYBB2, CSNK1G1, CUL2, CUX2, CYP2R1, CYP2W1, DCLK2, DCP1A, DCTN2, DEF8, DIABLO, DIO3, DNAJC6, DNASE1, DNM1, DOK4,
DSTYK, EDN1, EGLN2, EIF4G2, ELP6, ELSPBP1, EMD, ENSA, EPHX3, EPO, FBXO21, FBXO38, FEZ1, FLT3LG, FOLR3, FOXL1, FRMD1, FRMD4B, FRZB, FSD1, FZR1, GATA3, GDF15, GMCL1, GMPPB,
GNAS, GPATCH4, GPR19, GPR25, GPSM3, GRM1, GRN, GSN-AS1, GSTP1, GTF2IRD1, H1-4, H2AC15, H2BC10, H2BC6, H3C1, H3C2, H4C2, HCN2, HLA-DQB2, HLA-DRB4, HNF4A, HPCAL4, HRH3, ICMT, IFNW1,
IGF2R, IQCE, ITFG1, ITGB5, IVNS1ABP, KANSL1L, KCNC4, KCNQ3, KCNQ4, KHDC1L, KLHDC10, KLHL20, KLHL28, KLRD1, KRT3, KRT32, LGALS14, LGI2, LHX5, LIM2, LIMD1, LIMK1, LMOD1, LOC157627, LOC400084,
LPAL2, LRRC2, LUZP1, LUZP2, MAFB, MAFK, MAGI1, MAPKAPK5-AS1, MBNL3, MEOX1, MFSD11, MGAT4C, MGAT5, MICU1, MIER2, MMP24, MOBP, MON2, MRPL41, MTA2, MTHFR, MYLK, NAE1, NAGPA, NDUFB6,
NEFL, NEUROD4, NISCH, NKAIN1, NLRX1, NPAT, NPEPL1, NPY, NR2F2, NRBP1, NRF1, NRIP1, NTAN1, OAZ1, OR10H1, OR2F1, OR51E2, OSBP, OXCT2, PAGE1, PAK1, PAK3, PAN2, PBRM1, PCDHA10,
PCDHGA9, PCDHGB5, PEX1, PGK2, PHF20L1, PIP5K1C, PKNOX1, PLPPR3, POLQ, POU2F3, PPIEL, PPIL6, PPP1R2C, PPP1R8, PPP4R3A, PRDM16, PROZ, PRRC2B, PSMB1, PSMB2, PSMD7, PTPN12, PXN, RAB2A, RAB40A,
RABGAP1, RAP2B, RASA4, RBBP9, RBM15B, RBP3, RCAN3, RFC5, RIF1, RLN2, RNF126, RNPEPL1, RPS13, RPS29, RTEL1, SARDH, SCN2B, SEMA6A, SERPINB6, SLC16A4, SLC19A4P, SLC1A4, SLC35B1, SLC44A1, SLC5A6,
SLC61A1, SLC9A5, SLC9D1, SMARCC2, SORT1, SOSTDC1, SPTBN2, SQSTM1, STAT2, STK25, SYT5, TBC1D15, TBC1D22B, TBX5, TCL6, TEX41, TFAM, TFDP3, TGIF2, THAP1, TMEM254, TP53, TRAV8-3, TRGV5, TRNAU1AP,
TRO, TRPC1, TSC2, TSR2, TUBB7P, TUT7, ULK4, VGLL4, VPS51, VWA7, WASHC5, WBP1L, YJU2, YY2, ZBP1, ZNF132, ZNF221, ZNF257, ZNF266, ZNF273, ZNF350, ZNF510, ZNF778, ZNF79, ZNHIT1
